# Names alphabetical order corresponding listed, PMC6783930 (Table1)

Organism: Homo sapiens
Source: Enrichr library Table Mining of CRISPR Studies
Set type: hits from tables of published CRISPR screens

Genes (31):
- AKR1C3 (aldo-keto reductase family 1 member C3)
- AKT1 (AKT serine/threonine kinase 1)
- ANKLE2 (ankyrin repeat and LEM domain containing 2)
- ANKRD17 (ankyrin repeat domain 17)
- ATF7 (activating transcription factor 7)
- AUP1 (AUP1 lipid droplet regulating VLDL assembly factor)
- BAG3 (BAG cochaperone 3)
- BAZ1B (bromodomain adjacent to zinc finger domain 1B)
- BRCA1 (BRCA1 DNA repair associated)
- BRCA2 (BRCA2 DNA repair associated)
- CD2BP2 (CD2 cytoplasmic tail binding protein 2)
- CDC73 (cell division cycle 73)
- CDK1 (cyclin dependent kinase 1)
- CDK2 (cyclin dependent kinase 2)
- CEND1 (cell cycle exit and neuronal differentiation 1)
- CLN6 (CLN6 transmembrane ER protein)
- COX15 (cytochrome c oxidase assembly factor COX15)
- CPEB1 (cytoplasmic polyadenylation element binding protein 1)
- CSDE1 (cold shock domain containing E1)
- CTR9 (CTR9 component of Paf1/RNA polymerase II complex)
- DCX (doublecortin)
- DDOST (dolichyl-diphosphooligosaccharide--protein glycosyltransferase non-catalytic subunit)
- DNMT1 (DNA methyltransferase 1)
- DOK3 (docking protein 3)
- DPYSL2 (dihydropyrimidinase like 2)
- EEF2K (eukaryotic elongation factor 2 kinase)
- ERBB2 (erb-b2 receptor tyrosine kinase 2)
- HDAC7 (histone deacetylase 7)
- HMCES (5-hydroxymethylcytosine binding, ES cell specific)
- HNRNPC (heterogeneous nuclear ribonucleoprotein C)
- HSPB1 (heat shock protein family B (small) member 1)

Study: PMC6783930
